# Acetaminophen-100 mg/kg in Corn Oil-Rat-Kidney-1d

Organism: Rattus norvegicus
Source: Enrichr library DrugMatrix
Set type: genes differentially expressed in rat or human cells and tissues after a compound
Resource: https://ntp.niehs.nih.gov/drugmatrix/

Up-regulated or higher (362):
Abcb10, Abhd8, Acaa1b, Acaa2, Acat1, Acsl4, Acsm2, Acta2, Adi1, Adora3, Auh, Agxt2, Aif1, Ankrd13c, Anxa1, Apoe, Apoo, Arf4, Arl6, Atp2b1, Atp5f1a, Atp5mc3, Atp5pb, Atp5po, Atp6v0e2,
Atp6v1a, Atp6v1h, Babam2, Bckdhb, Bdh2, Bkgd, Bok, Bud31, C18h18orf32, C1galt1c1, C1h11orf58, C20h6orf136, Calb1, Calm2, Calm3, Calml4, Cand1, Ccl6, Ccz1, Cdc42, Cdc50a, Cdkn2c, Cebpa, Cept1, Ces1e,
Chchd4, Chmp5, Chordc1, Churc1, Ciao2a, Cib1, Cisd1, Clns1a, Clpx, Cltrn, Clybl, Cnn3, Col4a5, Col6a3, Commd6, Comt, Cox14, Cp, Cpt1a, Crb3, Cstb, Ctsf, Ctsh, Ctsl, Cwc22,
Cx3cl1, Cyp2e1, Dars1, Ddc, Ddit4l, Decr1, Dhfr, Dlat, Dnajc15, Dpys, Dram2, Dus1l, Dusp7, Dync1li2, Ehd1, Eif2s2, Eif3h, Eif4e, Emc2, Emcn, Epcam, Ephx1, Ephx2, Erlin1, Esd,
Fads1, Fam107b, Fam174a, Fam98a, Fars2, Fbl, Fbln5, Fbxo9, Fhl1, Fmc1, Fn3k, Fth1, Furin, G0s2, G3bp2, Gabarap, Gadd45a, Gal, Galnt11, Gbe1, Gc, Gclm, Gdi2, Ggh, Glod5,
Glul, Glyatl2, Gnai1, Gnb1, Gnpnat1, Gnptg, Gpx3, Grpel1, Grpel2, Gsr, Gsta3, Gstt3, Hadh, Hadhb, Haus4, Hddc3, Hdip1, Hexa, Hmga2, Hmgb1, Hnrnpf, Hnrnpk, Hopx, Hprt1, Hrg,
Hsbp1, Hspa2, Hspe1, Ibsp, Igfbp3, Ipo7, Ivns1abp, Kansl3, Kdelr2, Kmo, Krcc1, Krt7, Lactb2, Lmbrd1, Lmcd1, LOC100912041, LOC103690178, LOC120101643, LOC302085, LOC690109, Lrpap1, Lsm5, Ltap1, Luc7l2, Lypla2,
Maf, Mat2b, Med21, Memo1, Mgmt, Mgp, Mgst1, Mmp9, Mpc1, Mrfap1, Mrpl11, Mrpl15, Mrpl27, Mrpl41, Mrpl42, Mrpl50, Mrpl9, Mrps24, Mrps33, Mrps35, Mterf4, Mtss1, Ncbp1, Ndufa5, Ndufb11,
Ndufb5, Ndufb8, Ndufv2, Nedd8, Neurl2, Nfe2l2, Cbfb, Nid2, Nlgn2, Nme2, Nnt, Npc2, Npm1, Nprl2, Nr1h4, Nubp1, Nudt7, Olfml1, Pabir1, Pah, Parp16, Paxx, Pcca, Pck1, Pdcd2,
Pdcd6, Pecr, Perp, Pgcka1, Plaat3, Plau, Pnrc2, Pofut2, Polr2f, Polr2g, Popdc2, Ppa1, Ppie, Prodh2, Psat1, Psma2, Psma5, Psma6, Psmd12, Psmd6, Psme1, Psph, Ptcd3, Rab5if, Rab6a,
Ran, Ranbp9, Rarres2, Rbm39, Rbp1, Rdh16, Retreg1, Retsat, RGD1564906, Rhoc, Rida, Rnaset2, Rnls, Rpl32, Rps11, Rps17, Rps19, Rps20, Rps3a, Rps5, Rps6, Rps8, Rpsa, Rsl1d1, RT1-Da,
Rtl8a, Sar1b, Sc5d, Sccpdh, Scnm1, Sec11a, Sec23b, Selenof, Selenoh, Selenop, Selenow, Serbp1, Sert1, Sirt7, Slc22a1, Slc25a30, Slc25a45, Slc30a9, Slc40a1, Slc4a4, Smc3, Snrpel1, Snw1, Snx2, Snx5,
Sod1, Sparc, Spp2, Ssna1, St3gal6, Stk38, Stmn1, Sub1, Sult1a1, Dst, Swi5, Tacr1, Taf11, Tbca, Tbce, Tceal9, Tcp1, Tepsin, Thap4, Timm17a, Timm8a1, Tmcc2, Tmed7, Tmem11, Tmem14c,
Tmem150a, Tmem183a, Tmem252, Tmem43, Tmlhe, Tnc, Tpd52l2, Tpm2, Tprg1l, Tram1, Tsc22d1, Tsen15, Ttc1, Txn1, Txndc12, Txnip, Ube2b, Ube2f, Ube2v2, Ugdh, Unc50, Upb1, Uqcrc2, Uqcrh, Use1,
Usp21, Vamp2, Vdac3, Vps25, Vps29, Washc3, Wls, Xpo1, Yrdc, Ythdf3, Zfand6, Zfc3h1

Down-regulated or lower (238):
Osgin1 UGT1A6 Mif Etnk1 Cops4 Cycs Cdipt Acy1 Eps8l2 Cuta Smco4 Echdc2 Rap1gap Slc48a1 Copb2 Gsta2 Eef2 Hao2 Dusp2 Mrps9 Anpep Gatad1 Oxa1l Rpl6 Dpp4
Dek Csad Hnrnpm Mtch2 Cxxc5 Lamp1 Klk1b3 Abhd14a Atp5f1c Ak3 Ckap5 S100a1 Taldo1 Tmem50b Tsen34 Btbd2 Arl1 Folr1 Akr7a3 Slc22a18 PTHR1 Atp1b1 Bckdk Dnpep Inmt
Sdcbp Hnmt Atp5mc1 Tubb4b Ccng1 Atp5mc2 Dmgdh Snx3 Abhd14b Trappc6a Ybx1 Sypl1 Ethe1 Sumo3 Gtpbp2 Tpt1 C1qbp Dapk1 Anapc5 Kank1 Fxyd2 Plekhb2 Coa5 C13h1orf115 Nrep
Acadl Defb1 Rpl10 Ctdsp1 Odc1 Rps15 Psmd2 Ppp1cc Arl2bp Aadat Akr1a1 Sostdc1 Dhrs11 Phldb1 Copz1 Pnp Slc27a2 Mpp1 Prph Rmnd5a Hpcal1 Mbd3 Sh2b1 Rps10 Cela1
Cxcl12 Ctbp1 Espn Fbxo22 Mesd Pttg1ip Wbp2 Slc4a1 Hspa5 Sult1c2a Ahcy Rin2 Fam20c Tspan3 Sptbn1 Igfbp2 Ap2m1 Sdhb Aldh6a1 Slc3a1 Hcfc1r1 Grhpr Rack1 Dio1 Degs1
Rnf5 Psmb7 Itm2c Cmbl Bri3 Spp1 Cisd3 Vdac2 Thada Smpd1 Gucy1b2 Nit1 Cryab Egf Tst Khk Acadm Prdx1 Pts Ndufs7 Timm13 Tagln2 Serf2 Tmbim6 Eps8
Cbs Larp4b Cpeb4 Slc22a2 Agpat1 Cndp1 Micos10 Crat Haao Thnsl2 Cbx6 Cox5a Kdelr1 Nptxr Gamt Anxa5 Nherf1 Ldha Acss2 Serp1 Tpcn1 Wsb2 Lamp2 Umod Atp6v0b
Pgam1 Septin4 Gatm Gstp1 Isoc2b Sars1 Dstn Rrp7a Srrm2 Kcna2 Dnttip2 Elovl1 Bsg Niban2 Slc29a3 Sesn1 Idh3g Gclc Ren Selenbp1 Atp13a1 Hsd11b2 Tbc1d14 Son Sgta
Plbd2 Tff3 Tmem134 Dao Clcnka Rab29 Rpl23 Alas2 Cfl1 Tln1 Cth Ccn2 Bnip3l Lrp2 Fbp1 Mrpl16 Pdcd6ip Fibp Fmo1 Mrps25 Mpnd Myh9 Wdr13 Hspa8 Plcg1
Exosc4 Fmo3 Tle2 Stmp1 Slc25a3 Msrb1 Isyna1 Emc10 Aspg Hbs1l Trim28 Atp5f1d Igfbp5
